Canagliflozin (hemihydrate)_Hs 766T
Homo sapiens, Harmonizome dataset Tahoe Therapeutics Tahoe 100M Perturbation Atlas

Canagliflozin (hemihydrate) perturbation in Hs 766T cell line (Tahoe Therapeutics)

Set type: drug perturbation
Association: gene-drug perturbation associations by differential expression of gene following drug perturbation
Measurement: gene expression by RNA-seq

Increased expression (100):
FTH1, CLU, B2M, SQSTM1, PTMA, KRT17, HLA-E, HSP90AB1, SCD, EIF2S2, SQLE, RPS8, ARL6IP1, MT2A, PDIA3, RPS12, ZC3HAV1, S100A6, HLA-A, FTL, PTP4A2, S100A2, ENO1, NFAT5, RNASEH2A,
BZW1, MXI1, GPRC5B, GPRC5A, MUC5AC, RPS3, RPL17-C18orf32, PMAIP1, GOLGA4, NFKBIA, FLNA, VMP1, ARIH1, IGF2, DRAP1, PPP1R15A, RPS7, CHMP5, SRSF11, MINDY2, CSDE1, KTN1, RPS27, ANGPTL4, NECTIN1,
ALDH3A1, RPL21, ZBTB43, ESYT2, RAB6A, TNFRSF10D, YBX3, KPNB1, PSMA7, RNF145, BAZ1A, YWHAG, SET, SUPT5H, RACK1, GOLGA2, EGR1, TBC1D10A, RPLP2, BHLHE40, DDIT4, PLK2, RPLP0, LOC102724023, RPL18,
HYOU1, CSTB, UBE2B, YWHAZ, RPL12, TNFAIP3, HSP90AA1, HSPD1, CAMLG, SRRM1, CAVIN1, RABGEF1, TERF2IP, SLK, MT1E, ARID4B, ZBTB10, KMT2C, RPL37, RPS13, SNX3, CREBRF, YTHDC1, MAFF, LGALS1

Decreased expression (100):
- NDRG1 (N-myc downstream regulated 1)
- CD55 (CD55 molecule (Cromer blood group))
- FLNB (filamin B)
- IL1RAPL1 (interleukin 1 receptor accessory protein like 1)
- AHNAK (AHNAK nucleoprotein)
- TIMP3 (TIMP metallopeptidase inhibitor 3)
- DPYD (dihydropyrimidine dehydrogenase)
- GAPDH (glyceraldehyde-3-phosphate dehydrogenase)
- TRIO (trio Rho guanine nucleotide exchange factor)
- ASPH (aspartate beta-hydroxylase)
- PTK2 (protein tyrosine kinase 2)
- SLC35F3 (solute carrier family 35 member F3)
- MTSS1 (MTSS I-BAR domain containing 1)
- CD44 (CD44 molecule (IN blood group))
- SULF1 (sulfatase 1)
- MACF1 (microtubule actin crosslinking factor 1)
- PODXL (podocalyxin like)
- KCNMA1 (potassium calcium-activated channel subfamily M alpha 1)
- RBM39 (RNA binding motif protein 39)
- MYOF (myoferlin)
- ADAMTS16 (ADAM metallopeptidase with thrombospondin type 1 motif 16)
- EMP1 (epithelial membrane protein 1)
- POTEF (POTE ankyrin domain family member F)
- RIN2 (Ras and Rab interactor 2)
- ITGA2 (integrin subunit alpha 2)
- RAI14 (retinoic acid induced 14)
- LMO7 (LIM domain 7)
- PALM2AKAP2 (PALM2 and AKAP2 fusion)
- PHLDB2 (pleckstrin homology like domain family B member 2)
- PGK1 (phosphoglycerate kinase 1)
- MYO10 (myosin X)
- HSPA5 (heat shock protein family A (Hsp70) member 5)
- BLCAP (BLCAP apoptosis inducing factor)
- DOCK5 (dedicator of cytokinesis 5)
- EXT1 (exostosin glycosyltransferase 1)
- RASAL2 (RAS protein activator like 2)
- OSMR (oncostatin M receptor)
- HIVEP3 (HIVEP zinc finger 3)
- DDX60L (DExD/H-box 60 like)
- PDE4D (phosphodiesterase 4D)
- S100A10 (S100 calcium binding protein A10)
- H1-0 (H1.0 linker histone)
- RICTOR (RPTOR independent companion of MTOR complex 2)
- CUL4B (cullin 4B)
- HSPG2 (heparan sulfate proteoglycan 2)
- DDX17 (DEAD-box helicase 17)
- ASAP1 (ArfGAP with SH3 domain, ankyrin repeat and PH domain 1)
- FUT8 (fucosyltransferase 8)
- ADAMTS6 (ADAM metallopeptidase with thrombospondin type 1 motif 6)
- GRB10 (growth factor receptor bound protein 10)
- MEF2A (myocyte enhancer factor 2A)
- KIAA1217 (KIAA1217)
- ITGBL1 (integrin subunit beta like 1)
- ARHGAP29 (Rho GTPase activating protein 29)
- CANX (calnexin)
- CDK6 (cyclin dependent kinase 6)
- MECOM (MDS1 and EVI1 complex locus)
- ST3GAL6 (ST3 beta-galactoside alpha-2,3-sialyltransferase 6)
- PALLD (palladin, cytoskeletal associated protein)
- TMSB4X (thymosin beta 4 X-linked)
- MBNL2 (muscleblind like splicing regulator 2)
- NEK7 (NIMA related kinase 7)
- AOPEP (aminopeptidase O (putative))
- FOXO1 (forkhead box O1)
- CDH11 (cadherin 11)
- FOXP1 (forkhead box P1)
- LOC112694756 (uncharaterized LOC112694756)
- PRELID2 (PRELI domain containing 2)
- ACTN4 (actinin alpha 4)
- CAV1 (caveolin 1)
- AMOTL1 (angiomotin like 1)
- NAMPT (nicotinamide phosphoribosyltransferase)
- MAML2 (mastermind like transcriptional coactivator 2)
- NRG1 (neuregulin 1)
- CEMIP (cell migration inducing hyaluronidase 1)
- PSD3 (pleckstrin and Sec7 domain containing 3)
- ZMYND8 (zinc finger MYND-type containing 8)
- ASAP2 (ArfGAP with SH3 domain, ankyrin repeat and PH domain 2)
- FNIP1 (folliculin interacting protein 1)
- BMAL2 (basic helix-loop-helix ARNT like 2)
- PTPN13 (protein tyrosine phosphatase non-receptor type 13)
- UBC (ubiquitin C)
- DST (dystonin)
- ITGA6 (integrin subunit alpha 6)
- DOCK9 (dedicator of cytokinesis 9)
- PARP4 (poly(ADP-ribose) polymerase family member 4)
- ANO1 (anoctamin 1)
- EPB41L1 (erythrocyte membrane protein band 4.1 like 1)
- NAV2 (neuron navigator 2)
- UTRN (utrophin)
- SULF2 (sulfatase 2)
- PDLIM5 (PDZ and LIM domain 5)
- HSD17B2 (hydroxysteroid 17-beta dehydrogenase 2)
- LAMC1 (laminin subunit gamma 1)
- DCBLD2 (discoidin, CUB and LCCL domain containing 2)
- NRIP1 (nuclear receptor interacting protein 1)
- KLF5 (KLF transcription factor 5)
- FN1 (fibronectin 1)
- SLC38A2 (solute carrier family 38 member 2)
- EGFR (epidermal growth factor receptor)
